Organism: Homo sapiens
Source: Harmonizome dataset Tahoe Therapeutics Tahoe 100M Perturbation Atlas
Set type: drug perturbation
Association: gene-drug perturbation associations by differential expression of gene following drug perturbation
Measurement: gene expression by RNA-seq

Increased expression (100):
- IGFBP3 (insulin like growth factor binding protein 3)
- PLOD2 (procollagen-lysine,2-oxoglutarate 5-dioxygenase 2)
- UBA6 (ubiquitin like modifier activating enzyme 6)
- NAV2 (neuron navigator 2)
- MSN (moesin)
- PTK2 (protein tyrosine kinase 2)
- HSP90AA1 (heat shock protein 90 alpha family class A member 1)
- ERBIN (erbb2 interacting protein)
- DLG1 (discs large MAGUK scaffold protein 1)
- FTH1 (ferritin heavy chain 1)
- KTN1 (kinectin 1)
- PICALM (phosphatidylinositol binding clathrin assembly protein)
- ASPH (aspartate beta-hydroxylase)
- FLNB (filamin B)
- TPM3 (tropomyosin 3)
- GBE1 (1,4-alpha-glucan branching enzyme 1)
- PTPN14 (protein tyrosine phosphatase non-receptor type 14)
- FOSL1 (FOS like 1, AP-1 transcription factor subunit)
- VIM (vimentin)
- PDLIM5 (PDZ and LIM domain 5)
- DTNA (dystrobrevin alpha)
- EIF4G1 (eukaryotic translation initiation factor 4 gamma 1)
- HIVEP2 (HIVEP zinc finger 2)
- UGCG (UDP-glucose ceramide glucosyltransferase)
- VEGFA (vascular endothelial growth factor A)
- UACA (uveal autoantigen with coiled-coil domains and ankyrin repeats)
- STC2 (stanniocalcin 2)
- POTEF (POTE ankyrin domain family member F)
- NEDD4L (NEDD4 like E3 ubiquitin protein ligase)
- PABPC1 (poly(A) binding protein cytoplasmic 1)
- SMAD3 (SMAD family member 3)
- CCNY (cyclin Y)
- AXL (AXL receptor tyrosine kinase)
- GPRC5A (G protein-coupled receptor class C group 5 member A)
- SYNE2 (spectrin repeat containing nuclear envelope protein 2)
- MACF1 (microtubule actin crosslinking factor 1)
- FAM120A (family with sequence similarity 120 member A)
- TPD52 (tumor protein D52)
- HSP90AB1 (heat shock protein 90 alpha family class B member 1)
- ZSWIM6 (zinc finger SWIM-type containing 6)
- ZNF638 (zinc finger protein 638)
- SEPTIN9 (septin 9)
- PRKDC (protein kinase, DNA-activated, catalytic subunit)
- PKM (pyruvate kinase M1/2)
- MCL1 (MCL1 apoptosis regulator, BCL2 family member)
- SMURF2 (SMAD specific E3 ubiquitin protein ligase 2)
- RND3 (Rho family GTPase 3)
- TPM1 (tropomyosin 1)
- ADM (adrenomedullin)
- AGAP1 (ArfGAP with GTPase domain, ankyrin repeat and PH domain 1)
- ATXN1 (ataxin 1)
- MBNL1 (muscleblind like splicing regulator 1)
- RAD51B (RAD51 paralog B)
- RASA2 (RAS p21 protein activator 2)
- FNDC3B (fibronectin type III domain containing 3B)
- FTL (ferritin light chain)
- UBR5 (ubiquitin protein ligase E3 component n-recognin 5)
- SHB (SH2 domain containing adaptor protein B)
- KMT2C (lysine methyltransferase 2C)
- YEATS2 (YEATS domain containing 2)
- SET (SET nuclear proto-oncogene)
- GNPDA1 (glucosamine-6-phosphate deaminase 1)
- WWOX (WW domain containing oxidoreductase)
- PCBP2 (poly(rC) binding protein 2)
- SETX (senataxin)
- P4HB (prolyl 4-hydroxylase subunit beta)
- STK4 (serine/threonine kinase 4)
- NCOR2 (nuclear receptor corepressor 2)
- JMJD1C (jumonji domain containing 1C)
- FMNL2 (formin like 2)
- TIMP2 (TIMP metallopeptidase inhibitor 2)
- MGAT5 (alpha-1,6-mannosylglycoprotein 6-beta-N-acetylglucosaminyltransferase)
- ADAM9 (ADAM metallopeptidase domain 9)
- MYH9 (myosin heavy chain 9)
- STAT1 (signal transducer and activator of transcription 1)
- PACS1 (phosphofurin acidic cluster sorting protein 1)
- CALD1 (caldesmon 1)
- SH3RF1 (SH3 domain containing ring finger 1)
- MYCBP2 (MYC binding protein 2)
- ENO2 (enolase 2)
- AFF1 (ALF transcription elongation factor 1)
- NR3C1 (nuclear receptor subfamily 3 group C member 1)
- GSPT1 (G1 to S phase transition 1)
- ECE1 (endothelin converting enzyme 1)
- HSPD1 (heat shock protein family D (Hsp60) member 1)
- BCAR3 (BCAR3 adaptor protein, NSP family member)
- ZBTB38 (zinc finger and BTB domain containing 38)
- P4HA1 (prolyl 4-hydroxylase subunit alpha 1)
- HDGF (heparin binding growth factor)
- TAOK1 (TAO kinase 1)
- TNIK (TRAF2 and NCK interacting kinase)
- HUWE1 (HECT, UBA and WWE domain containing E3 ubiquitin protein ligase 1)
- SMYD3 (SET and MYND domain containing 3)
- POLA1 (DNA polymerase alpha 1, catalytic subunit)
- LAMC1 (laminin subunit gamma 1)
- ATAD2 (ATPase family AAA domain containing 2)
- JARID2 (jumonji and AT-rich interaction domain containing 2)
- PLSCR1 (phospholipid scramblase 1)
- SMC1A (structural maintenance of chromosomes 1A)
- EIF2AK2 (eukaryotic translation initiation factor 2 alpha kinase 2)

Decreased expression (100):
- NALF1 (NALCN channel auxiliary factor 1)
- HLA-B (major histocompatibility complex, class I, B)
- HSPA5 (heat shock protein family A (Hsp70) member 5)
- MT2A (metallothionein 2A)
- ABI3BP (ABI family member 3 binding protein)
- GLIS3 (GLIS family zinc finger 3)
- AHNAK (AHNAK nucleoprotein)
- HLA-C (major histocompatibility complex, class I, C)
- TMSB4X (thymosin beta 4 X-linked)
- EXT1 (exostosin glycosyltransferase 1)
- MT1X (metallothionein 1X)
- PLCB4 (phospholipase C beta 4)
- FN1 (fibronectin 1)
- SOD2 (superoxide dismutase 2)
- FSTL1 (follistatin like 1)
- PHLDB2 (pleckstrin homology like domain family B member 2)
- HSP90B1 (heat shock protein 90 beta family member 1)
- TUBB (tubulin beta class I)
- LOC112694756 (uncharaterized LOC112694756)
- SEC61A1 (SEC61 translocon subunit alpha 1)
- CTSD (cathepsin D)
- SEMA5A (semaphorin 5A)
- ARL6IP1 (ARL6 interacting reticulophagy regulator 1)
- GNAS (GNAS complex locus)
- CUL4B (cullin 4B)
- MICAL2 (microtubule associated monooxygenase, calponin and LIM domain containing 2)
- RAD21 (RAD21 cohesin complex component)
- SLC12A8 (solute carrier family 12 member 8)
- CCBE1 (collagen and calcium binding EGF domains 1)
- CANX (calnexin)
- LAMP1 (lysosome associated membrane protein 1)
- F3 (coagulation factor III, tissue factor)
- SULF1 (sulfatase 1)
- HLA-A (major histocompatibility complex, class I, A)
- ARF1 (ARF GTPase 1)
- OSMR (oncostatin M receptor)
- TGFB2 (transforming growth factor beta 2)
- TPT1 (tumor protein, translationally-controlled 1)
- ZNF841 (zinc finger protein 841)
- POSTN (periostin)
- IFI6 (interferon alpha inducible protein 6)
- SPDYA (speedy/RINGO cell cycle regulator family member A)
- ARFGEF2 (ARF guanine nucleotide exchange factor 2)
- RPL26 (ribosomal protein L26)
- PHACTR1 (phosphatase and actin regulator 1)
- TMEM263 (transmembrane protein 263)
- CAVIN1 (caveolae associated protein 1)
- ANKRD10 (ankyrin repeat domain 10)
- SENP5 (SUMO specific peptidase 5)
- ADARB1 (adenosine deaminase RNA specific B1)
- CXCL8 (C-X-C motif chemokine ligand 8)
- LYPD6B (LY6/PLAUR domain containing 6B)
- DIAPH3 (diaphanous related formin 3)
- NAMPT (nicotinamide phosphoribosyltransferase)
- NABP1 (nucleic acid binding protein 1)
- COL5A1 (collagen type V alpha 1 chain)
- E2F3 (E2F transcription factor 3)
- MORF4L2 (mortality factor 4 like 2)
- HNRNPH1 (heterogeneous nuclear ribonucleoprotein H1)
- COL5A2 (collagen type V alpha 2 chain)
- MARCKS (myristoylated alanine rich protein kinase C substrate)
- DDX5 (DEAD-box helicase 5)
- PTPN1 (protein tyrosine phosphatase non-receptor type 1)
- EIF4A1 (eukaryotic translation initiation factor 4A1)
- ACSL4 (acyl-CoA synthetase long chain family member 4)
- TNS3 (tensin 3)
- RPS21 (ribosomal protein S21)
- DIS3 (DIS3 exosome endoribonuclease and 3'-5' exoribonuclease)
- ETS1 (ETS proto-oncogene 1, transcription factor)
- FRMD6 (FERM domain containing 6)
- SLC25A36 (solute carrier family 25 member 36)
- KLF6 (KLF transcription factor 6)
- TMSB10 (thymosin beta 10)
- CSE1L (chromosome segregation 1 like)
- B4GALT5 (beta-1,4-galactosyltransferase 5)
- CALM2 (calmodulin 2)
- COPB1 (coat protein complex I subunit beta 1)
- HMGB1 (high mobility group box 1)
- ZEB2 (zinc finger E-box binding homeobox 2)
- ZNF804A (zinc finger protein 804A)
- HIF1A (hypoxia inducible factor 1 subunit alpha)
- RBM39 (RNA binding motif protein 39)
- TRIO (trio Rho guanine nucleotide exchange factor)
- ANKUB1 (ankyrin repeat and ubiquitin domain containing 1)
- MARCHF6 (membrane associated ring-CH-type finger 6)
- TFPI (tissue factor pathway inhibitor)
- HNRNPA2B1 (heterogeneous nuclear ribonucleoprotein A2/B1)
- HEG1 (heart development protein with EGF like domains 1)
- SCFD2 (sec1 family domain containing 2)
- PPP2CA (protein phosphatase 2 catalytic subunit alpha)
- PARD3B (par-3 family cell polarity regulator beta)
- SERINC1 (serine incorporator 1)
- OLR1 (oxidized low density lipoprotein receptor 1)
- MON2 (MON2 regulator of endosome-to-Golgi trafficking)
- SEC31A (SEC31 homolog A, COPII component)
- EIF1 (eukaryotic translation initiation factor 1)
- ANKLE2 (ankyrin repeat and LEM domain containing 2)
- SLC16A3 (solute carrier family 16 member 3)
- MYL12B (myosin light chain 12B)
- STARD13 (StAR related lipid transfer domain containing 13)

Gene set: Retinoic acid_J82
Retinoic acid perturbation in J82 cell line (Tahoe Therapeutics)
